# Omeprazole (sodium)_HEC-1-A

Organism: Homo sapiens
Source: Harmonizome dataset Tahoe Therapeutics Tahoe 100M Perturbation Atlas
Set type: drug perturbation
Association: gene-drug perturbation associations by differential expression of gene following drug perturbation
Measurement: gene expression by RNA-seq

Omeprazole (sodium) perturbation in HEC-1-A cell line (Tahoe Therapeutics)

Increased expression (100):
- POTEF (POTE ankyrin domain family member F)
- NDRG1 (N-myc downstream regulated 1)
- PRELID2 (PRELI domain containing 2)
- MYH9 (myosin heavy chain 9)
- EEF2 (eukaryotic translation elongation factor 2)
- ACTG1 (actin gamma 1)
- FHIP1A (FHF complex subunit HOOK interacting protein 1A)
- CCNL1 (cyclin L1)
- ADAM9 (ADAM metallopeptidase domain 9)
- SNX9 (sorting nexin 9)
- FTH1 (ferritin heavy chain 1)
- GBE1 (1,4-alpha-glucan branching enzyme 1)
- RNF145 (ring finger protein 145)
- MYEOV (myeloma overexpressed)
- FLNA (filamin A)
- NCKAP1 (NCK associated protein 1)
- SRRM2 (serine/arginine repetitive matrix 2)
- HIVEP2 (HIVEP zinc finger 2)
- KDM6A (lysine demethylase 6A)
- PCBP2 (poly(rC) binding protein 2)
- TBL1XR1 (TBL1X/Y related 1)
- CLDN4 (claudin 4)
- PICALM (phosphatidylinositol binding clathrin assembly protein)
- AFDN (afadin, adherens junction formation factor)
- AXL (AXL receptor tyrosine kinase)
- ITGA3 (integrin subunit alpha 3)
- SLC35F5 (solute carrier family 35 member F5)
- AGRN (agrin)
- ICAM1 (intercellular adhesion molecule 1)
- KIF5C (kinesin family member 5C)
- UGCG (UDP-glucose ceramide glucosyltransferase)
- PUM1 (pumilio RNA binding family member 1)
- ACTR3 (actin related protein 3)
- DHX15 (DEAH-box helicase 15)
- ELF3 (E74 like ETS transcription factor 3)
- BNIP3L (BCL2 interacting protein 3 like)
- VEGFA (vascular endothelial growth factor A)
- APLP2 (amyloid beta precursor like protein 2)
- P4HB (prolyl 4-hydroxylase subunit beta)
- ZNF292 (zinc finger protein 292)
- LAMA5 (laminin subunit alpha 5)
- INSIG2 (insulin induced gene 2)
- SEPTIN9 (septin 9)
- UBE2E1 (ubiquitin conjugating enzyme E2 E1)
- CYB5R3 (cytochrome b5 reductase 3)
- SRPK1 (SRSF protein kinase 1)
- YLPM1 (YLP motif containing 1)
- DDIT4 (DNA damage inducible transcript 4)
- DCAF7 (DDB1 and CUL4 associated factor 7)
- YWHAH (tyrosine 3-monooxygenase/tryptophan 5-monooxygenase activation protein eta)
- ITPR3 (inositol 1,4,5-trisphosphate receptor type 3)
- ANKRD36 (ankyrin repeat domain 36)
- RASA2 (RAS p21 protein activator 2)
- ZNF148 (zinc finger protein 148)
- KTN1 (kinectin 1)
- RPL21 (ribosomal protein L21)
- TNFAIP2 (TNF alpha induced protein 2)
- FOSL1 (FOS like 1, AP-1 transcription factor subunit)
- FXR1 (FMR1 autosomal homolog 1)
- YWHAG (tyrosine 3-monooxygenase/tryptophan 5-monooxygenase activation protein gamma)
- TNIP1 (TNFAIP3 interacting protein 1)
- OPTN (optineurin)
- FUBP1 (far upstream element binding protein 1)
- NOTCH2 (notch receptor 2)
- RPL3 (ribosomal protein L3)
- WASL (WASP like actin nucleation promoting factor)
- NFKB1 (nuclear factor kappa B subunit 1)
- WASF2 (WASP family member 2)
- CORO1C (coronin 1C)
- EEF1A1 (eukaryotic translation elongation factor 1 alpha 1)
- SMAD4 (SMAD family member 4)
- PITPNB (phosphatidylinositol transfer protein beta)
- CDCP1 (CUB domain containing protein 1)
- EGR1 (early growth response 1)
- CD46 (CD46 molecule)
- AFF1 (ALF transcription elongation factor 1)
- ABTB2 (ankyrin repeat and BTB domain containing 2)
- MTCH1 (mitochondrial carrier 1)
- BTAF1 (B-TFIID TATA-box binding protein associated factor 1)
- PKM (pyruvate kinase M1/2)
- KMT2E (lysine methyltransferase 2E (inactive))
- RCOR1 (REST corepressor 1)
- ATP1B3 (ATPase Na+/K+ transporting subunit beta 3)
- PLXNB2 (plexin B2)
- RELA (RELA proto-oncogene, NF-kB subunit)
- MLLT10 (MLLT10 histone lysine methyltransferase DOT1L cofactor)
- JUP (junction plakoglobin)
- MPRIP (myosin phosphatase Rho interacting protein)
- RHOF (ras homolog family member F, filopodia associated)
- CDC73 (cell division cycle 73)
- STAT3 (signal transducer and activator of transcription 3)
- RTN4 (reticulon 4)
- ATN1 (atrophin 1)
- SLK (STE20 like kinase)
- RPL5 (ribosomal protein L5)
- MIER1 (MIER1 transcriptional regulator)
- PACSIN2 (protein kinase C and casein kinase substrate in neurons 2)
- RNASEH2A (ribonuclease H2 subunit A)
- SMAD5 (SMAD family member 5)
- ARGLU1 (arginine and glutamate rich 1)

Decreased expression (100):
HSPA5 DCBLD2 AHNAK HSP90B1 ASPH ALCAM TMSB10 CANX LAMB3 BICD1 TMSB4X ENO1 SSH2 DLC1 RHEX ZBTB20 ANXA2 DLG1 LAMA4 CREB5 LIMCH1 DSCAML1 UBE2E2 HDLBP SMYD3
TXNRD1 SVIL JMJD1C MKI67 GFPT1 PHLDB2 EXOC4 RAD51B BRIP1 EZR SQSTM1 NUFIP2 AGAP1 HMGA2 HSPD1 HNRNPA2B1 COA1 KAZN ANKHD1 ANXA1 DOCK4 CCND1 ANKRD10 LAMC2 GMDS
FNDC3B UBR5 ANKLE2 H1-0 PTMA TCF12 TAS2R14 FTL DOCK1 EHBP1 MAP4 SH3KBP1 FHIT IARS1 ATP1B1 TULP4 TTC3 GOLGA4 ATG7 PCSK5 UTRN LMNA GOLGB1 NF1 RPL19
HNRNPU GNAQ ANLN VTI1A KDM3A GNL3 FIGN ACACA OSBPL10 HSP90AB1 CHD9 GPR39 APP RPL32 CLTC MAML2 BICC1 CLDN1 G3BP1 NDUFAF2 DOCK3 PSD3 ITGB1 CMSS1 BBX
